Organism: Homo sapiens
Source: Enrichr library LINCS L1000 Chem Pert
Set type: genes differentially expressed after treatment with a drug or compound
Resource: https://clue.io/

Up-regulated or higher (32):
CACNA2D2, TSPAN8, ZNF423, DDX42, LAMA3, LGALS3BP, GALNT6, SLC12A2, TBC1D16, KAT6B, FCGRT, CEACAM6, IFI27, PLCB3, S100P, SPDEF, SLC67A1, CDC42BPA, RCBTB2, DHDDS, SELENBP1, GALNT7, S100A12, CRIP1, EFNB2,
WFDC2, ADIRF, NELL2, AGR2, LCN2, POLR1D, SERPINB1

Down-regulated or lower (51):
- APOBEC3B (apolipoprotein B mRNA editing enzyme catalytic subunit 3B)
- ATAD2 (ATPase family AAA domain containing 2)
- AURKA (aurora kinase A)
- BIRC5 (baculoviral IAP repeat containing 5)
- BMP7 (bone morphogenetic protein 7)
- C3 (complement C3)
- CCDC86 (coiled-coil domain containing 86)
- CCN1 (cellular communication network factor 1)
- CCNA2 (cyclin A2)
- CCNE2 (cyclin E2)
- CDC25A (cell division cycle 25A)
- CDCA3 (cell division cycle associated 3)
- CDK1 (cyclin dependent kinase 1)
- CDKN3 (cyclin dependent kinase inhibitor 3)
- CENPA (centromere protein A)
- CLDN8 (claudin 8)
- COTL1 (coactosin like F-actin binding protein 1)
- DBI (diazepam binding inhibitor, acyl-CoA binding protein)
- FABP7 (fatty acid binding protein 7)
- FAS (Fas cell surface death receptor)
- FOS (Fos proto-oncogene, AP-1 transcription factor subunit)
- GABBR2 (gamma-aminobutyric acid type B receptor subunit 2)
- GBP1 (guanylate binding protein 1)
- GLIPR1 (GLI pathogenesis related 1)
- IGKV1-5 (immunoglobulin kappa variable 1-5)
- IL1RN (interleukin 1 receptor antagonist)
- KIF20A (kinesin family member 20A)
- KRT15 (keratin 15)
- KRT17 (keratin 17)
- MELK (maternal embryonic leucine zipper kinase)
- MT1E (metallothionein 1E)
- MYBL1 (MYB proto-oncogene like 1)
- MYBL2 (MYB proto-oncogene like 2)
- NEK2 (NIMA related kinase 2)
- NETO2 (neuropilin and tolloid like 2)
- NPR3 (natriuretic peptide receptor 3)
- PBK (PDZ binding kinase)
- PLK1 (polo like kinase 1)
- RAD51C (RAD51 paralog C)
- RHOBTB3 (Rho related BTB domain containing 3)
- RRM2 (ribonucleotide reductase regulatory subunit M2)
- SCD (stearoyl-CoA desaturase)
- SFRP1 (secreted frizzled related protein 1)
- SGK1 (serum/glucocorticoid regulated kinase 1)
- SLC16A3 (solute carrier family 16 member 3)
- SLC27A2 (solute carrier family 27 member 2)
- STAT1 (signal transducer and activator of transcription 1)
- STMN1 (stathmin 1)
- TOR1A (torsin family 1 member A)
- UBE2S (ubiquitin conjugating enzyme E2 S)
- YKT6 (YKT6 vesicular SNARE protein)

Gene set: LJP006 SKBR3 24H-ZSTK-474-0.12
